Organism: Homo sapiens
Source: Harmonizome dataset LINCS L1000 CMAP CRISPR Knockout Consensus Signatures
Set type: gene perturbation
Association: gene-gene associations by differential expression of gene A following perturbation of gene B
Measurement: gene expression by L1000 assay

Increased expression (250):
LTF, SCGB2A2, ADI1, LYRM1, KRT14, KLK10, SCGB1D2, ISG20, CA2, HSPA1A, MMP9, BIK, GABPB1, KLK11, HSPH1, LCN2, CXCL5, AZGP1, COPS7A, CD9, SERPINB5, SDC4, QPCT, GLA, RHOBTB3,
PFKP, TLK2, ACD, AMDHD2, TFPI2, MBL2, CFB, ATF3, CSRP3, ECM1, PDZK1IP1, EMP1, AKAP12, LAMC2, GPRC5A, RBM34, RNF167, SNCA, PROM1, KRT18, BHLHE41, TRAF5, KLF9, IRF7, PLAAT3,
JMJD6, MT1G, PIP, NIBAN1, LEF1, RFTN1, MT1X, HLA-B, HHEX, ANPEP, UGT2B28, LHFPL2, PDXK, COBLL1, SERPINB2, DNAJB2, SERPINB1, ATG101, CCN3, CEACAM1, INPP1, S100A10, ESR1, DUSP5, KRT19,
HECA, TGFA, EZR, KLHL2, TPBG, SLC31A2, PPL, MSRA, SLC7A5, KRT17, CYB5R2, ANGPTL4, DSP, RND3, CHI3L2, S100A8, CENPU, HTATIP2, DACH1, DSE, SERPINB8, ADA, COBL, BAG3, CHPT1,
TNIP2, ST3GAL1, TNIP1, PAN2, CD74, RELB, ZWILCH, PI3, ANXA3, NFKBIB, AUTS2, EGR1, BCAP31, SPATS2L, TOX, PARP12, HEBP2, C21orf91, ASAP2, NDUFAF1, SORBS2, TMPRSS11E, FOXD1, MT2A, STAG3,
SST, HOXB6, VPS37B, KLHL21, MYB, TACC3, HMOX1, HOXB7, DNAJB1, OLFM4, TAF10, NEAT1, HACD1, KLF7, HDGFL3, DRC9, CDA, CKS2, ARPC1B, HSPA6, STAM, MAP4K4, ETS1, CCND3, BBOX1,
GABRP, PRKD3, G6PD, MCTS1, MGMT, BCL3, SLC2A10, GRAMD1B, ELAPOR1, SNX11, NAT1, LAMB3, CTPS1, CTSV, CXCL13, FGF2, PLK2, ARAP2, UCHL3, CDK7, MT1H, IL21R, GBP2, SPRR3, KCTD5,
PSMB8, ABCF3, DCHS1, BMP2, GRAMD2B, TGM1, CLTB, ALDH1A3, PHF11, PLCB1, FAS, PDE3B, CSAD, GALNT14, CD34, ATP6V1D, CCNH, COG4, GPX1, MAPKAPK2, PLBD1, PSMD12, RTP4, PLAUR, ABCB1,
GATA3, NMB, CDK11A, UPP1, PRR13, KLF5, RGS13, CYFIP1, KRT15, IL1R2, GLRX2, MYO6, TMPRSS4, MYO1C, MYBL2, SMAD3, ARHGAP32, AIM2, EHD3, C1S, CRYAB, ANKRD13C-DT, ATP6V1E1, PXDC1, ARPC5L,
ACTN1, NSDHL, TXLNA, BCR, CBFB, ITGA6, CD70, PCBD1, ZNF395, ADAMTS1, EPB41L2, BCL6, MFGE8, UBA1, HPRT1, TPD52, SOCS1, WTAP, TWF2, PERP, CMTM6, PFKFB3, CRCT1, ETNPPL, AK5

Decreased expression (248):
MARCKS, ABCC5, NTS, SELENOP, PTGIS, RNASE1, CIRBP, ABCC4, C2CD5, LGALS3BP, TIMM9, RDH11, TNNT1, ISYNA1, NLGN4X, TP53, COL4A5, SCGB1A1, DMAC2L, ADGRF5, GPX2, DLK1, NIPSNAP2, GSTM3, LY86,
ZNF512B, RNASE6, DPYSL3, DHCR24, ID1, SMC4, IGFBP5, SOX11, AKR1B10, PLN, VEGFA, SALL2, DKK1, MSANTD2, DES, PDGFRA, CHKB, AKAP7, FRZB, BEX1, HNMT, CES1, GPC3, COLEC12, CD52,
AXL, CPVL, CXCL12, PCGF2, FXYD6, PEG3, MGP, TMEM255A, SEC23A, PDLIM3, CYTL1, APPBP2, FGG, PTN, ACAT1, TMSB15A, CDKN1B, VCAN, COL4A3, C14orf132, MPZL2, LGALS13, CYFIP2, OLFML3, TSPAN7,
NOVA1, TNC, SLAMF7, TNNI2, RALGAPA1, ROBO1, STRN3, PDGFA, F2RL1, CD300A, SFTPA2, PSAT1, TOX3, PNMA2, MFAP4, TFPI, C7, TMT1A, TARP, TNNC1, LYZ, RAB40B, CCNB1IP1, TCEAL2, DAXX,
PID1, IMPA2, NREP, EEF1A2, DAPK1, NME4, MECOM, IGFBP1, RBFOX2, ANXA4, SFTPD, RNF144A, GAPDH, TSPAN6, DMBT1, ADGRL2, THAP11, ITGA4, SRPX, CFD, KIF14, RPS4Y1, FGFR1, TCEA2, SELENOW,
WWTR1, MYL1, C4BPA, SMARCD3, DHCR7, LUC7L3, PCNX4, CLIC5, BMPR1A, PCMTD2, RBM3, PNMA1, SFTPC, ANOS1, FADS1, BTBD3, FBXL12, ARG2, MYH11, LRRC17, CYP51A1, FUBP1, RTN1, CD93, TBL1X,
LDB3, FILIP1L, NDNF, MB, SDS, CYTIP, DKK3, OXA1L, BEX3, LAPTM4B, PBX3, MEIS1, SNHG32, MYOT, PLXNC1, CACNA2D2, EFEMP1, THBS1, SPARCL1, GPX3, PTPRN2, INSM1, B3GNT1, HMGN3, LGR5,
SUPT16H, PRDX4, CDH11, PPP2R5C, KDM3B, CEBPD, SEMA6A, CNN3, ARMCX2, ATRX, FXYD2, IDH1, ABHD6, OPHN1, SUN1, MAGED1, RARRES1, CXADR, ATP2A2, VDAC3, MFAP2, RPRD2, ATP1A2, RAMP1, VWF,
FKBP14, SEPTIN2, EXTL2, ARID4A, TMED10, CKM, NAP1L1, CPE, MSMB, APOD, BCHE, ZMYM3, EIF1AY, FKBP3, THSD7A, PYGM, H2BC5, ECH1, PRELP, GLOD4, FLRT3, LPCAT1, F2R, LMO3, SQLE,
PPP1R17, ZSCAN18, PGC, NRAS, NES, ACTA2, ABCB6, OLFM1, TUBB2B, NINL, ST3GAL5, DGLUCY, MKKS, GAS2, SOBP, KLHL41, PSIP1, GPSM2, STAMBP, PDGFD, PTK7, RPS5, CLSTN1

Gene list: CHD8
chromodomain helicase DNA binding protein 8. This gene encodes a DNA helicase that functions as a transcription repressor by remodeling chromatin structure. It binds beta-catenin and negatively regulates Wnt signaling pathway, which plays a pivotal role in vertebrate early development and morphogenesis. Mice lacking this gene exhibit early embryonic death. Alternatively spliced transcript variants encoding different isoforms have been found for this gene. [provided by RefSeq, May 2010] (NCBI Entrez Gene Database, 57680)
Link: https://ncbi.nlm.nih.gov/gene/57680
